Organism: Homo sapiens
Source: Enrichr library Drug Perturbations from GEO
Set type: genes differentially expressed after treatment with a drug or compound
Resource: http://www.ncbi.nlm.nih.gov/geo/

Up-regulated or higher (322):
ACOT4, ACOT9, ADAMDEC1, ADAMTS6, ADM, AGK, AGPAT5, AHRR, ALDH8A1, AMZ2, AMZ2P1, ANGPT2, AOC2, AOC3, AREG, ARMCX1, ARMCX2, ARMCX3, ARRDC3, ARSG, ATP11A, AXIN1, BABAM2-AS1, BACE2, BANP,
BCAT1, BCL2L11, BMP6, C12orf60, C17orf58, C9orf72, CABLES1, CACNB2, CAPN14, CASP7, CCRL2, CD320, CD44, CD63, CDH1, CDK5R1, CDKN1A, CELF6, CEMIP2, CEP128, CEP170, CEP170P1, CFAP44, CHPT1, CIAO2B,
CLDN12, CLEC2B, CLEC4M, CLIP4, CMSS1, CMTM7, COL18A1, CPLX1, CREG1, CREM, CRYM, CTLA4, CTSZ, CXCL16, CYP51A1, CYSTM1, DAP, DBN1, DCAF12, DDIT4, DEGS2, DLGAP1-AS1, DLGAP1-AS2, DNAI3, DUOX2,
DUSP1, DUSP10, DUSP16, DUSP4, DUSP5, DUSP6, EEIG2, EHD3, EIF5A2, ENC1, ENO2, ENOSF1, EOLA1-DT, ERV3-2, EZR, FAAH2, FAM167A, FBXO10, FBXO15, FER, FHDC1, FLJ42627, FOS, FOSL2, FTH1,
FXYD2, FYTTD1, FZD6, GAB2, GABARAPL1, GALNT16, GALNT2, GBP2, GBP4, GBP5, GEM, GGA3, GK, GLA, GNA13, GPAT3, GPR137B, GPR183, GPR65, GPRASP1, GRAMD4, GRHL1, GSDME, H1-2, H2AC19,
H2AJ, H2BC9, H3C1, HOMER1, HSPA13, HSPD1, HSPE1, HTRA4, HYMAI, ICOSLG, ID1, IGHV3OR16-13, IGSF22, IL10, IL10RB-DT, IL18R1, IL18RAP, INPP5A, IQCE, IQGAP2, IRF4, IRS2, ITPR2, JMY, JOSD1,
JUNB, JUND, KDM4B, KLF10, KLF4, KLHL2, KMT2A, LBR, LDLRAD4, LGALS1, LGALS3, LGMN, LINC00494, LINC00525, LINC02901, LITAF, LOC100130360, LOC100506076, LOC100506831, LOC100507185, LOC100507307, LOC101927027, LOC101928865, LOC102724508, LOC145474,
LOC153577, LOC283278, LOC348162, LOC652276, LOC728175, LOC728804, LOC90784, LPCAT1, LRRC32, LY9, MAD1L1, MAFF, MAP1B, MAP3K8, MAP4K4, MCEMP1, MCM6, MCOLN2, MEST, METRNL, MGARP, MIF4GD, MIR22HG, MOB1B, MOB4,
MS4A4A, MT1X, MT2A, MTMR6, MYB, MYO5C, MZB1, NABP1, NAP1L5, NDRG1, NEAT1, NMT2, NOP58, NR3C1, NR4A2, NR4A3, NRROS, P2RX1, PDCL3P4, PDE4B, PDE7B, PDXDC1, PDXDC2P, PFKFB3, PGAP1,
PIK3C2B, PILRB, PLAGL1, PLEKHA7, PLEKHG1, PLEKHG2, POLR1E, PPP1CB, PRCD, PRDM15, PRDM4, PTGER4, PTP4A1, PTPRE, PVRIG, PXDNL, QPCTL, RAB20, RAMP1, RARA-AS1, RASGRF1, RASGRP1, RBKS, RELL1, RGS1,
RGS13, RGS2, RHEX, RHOH, RNASE4, RNF11, RNF144B, RNF149, RPGR, SC5D, SECTM1, SESN3, SF3B5, SHTN1, SIDT1, SIK1, SIPA1L1, SLAMF7, SLC16A6, SLC1A4, SLC26A11, SLC2A14, SLC2A3, SLC35G2, SLC39A9,
SLC3A2, SLC7A5, SLCO4A1, SMC4, SNED1, SNORD89, SNX16, SNX9, SORL1, SPAG4, SRD5A1, SRGN, STAM, STK32B, STX11, SULF2, SYAP1, SYCP3, SYTL3, TACC1, TBC1D27P, TCEAL1, TCFL5, TCP11L2, TENT4A,
TGFBR1, TGIF1, THEMIS2, TIMP2, TMEM140, TNFRSF1B, TNFSF9, TPCN2, TSGA10, TSPYL2, TYMP, USP36, VAV2, WHRN, ZFP36, ZFP69B, ZNF10, ZNF165, ZNF280B, ZNF331, ZNF711, ZNF804A

Down-regulated or lower (278):
ABAT, ABCA1, ABCB1, ABCB4, ABCD2, ACADM, ADA, ADRB2, AICDA, AIDA, AIM2, ALDH2, APOBEC3B, ARHGAP20, ARHGAP42, ARHGAP45, ARL6IP5, ATL1, AUTS2, BANK1, BASP1, BHLHE40, BLK, BMF, BOP1,
BUB1B, C11orf24, C16orf54, C1orf162, CACNA1A, CAMK1D, CAPG, CCDC106, CCDC121, CCL3, CCL4, CCM2, CCR6, CCR7, CD180, CD19, CD79A, CD79B, CDC25B, CHCHD10, CHI3L2, CHST2, CLLU1, CLMB, CNTNAP2,
CPNE5, CRIP1, CSK, CXXC5, CYB561A3, CYTH4, DEF8, DNMT3A, DOK7, DRAM2, DYRK2, EGR1, EGR2, EGR3, EHD1, EVI2B, EVL, FAM107B, FAM117A, FAM30A, FAM3C, FCER2, FCGBP, FCGR2B, FCRL2,
FCRL3, FCRL5, FCRLA, FKBP5, FLVCR1-DT, FMOD, GABRB2, GLYATL2, GNG8, GPAT2, GPATCH11, GPR132, GPR160, GPX1, GRIK3, GTSF1L, GUCY2C, HBA1, HBB, HCP5, HIF1A, HIP1R, HLA-DMB, HLA-DOB, HSPB1,
ICAM2, ID2, ID2B, IER2, IER5, IFNLR1, IGHA1, IGHA2, IGHD, IGHG1, IGHG2, IGHV1-69, IGHV5-78, IGK, IGKC, IGLV1-36, IKZF3, IL7, ITGA4, ITGB7, ITPR1, JADE3, JCHAIN, JUN, KBTBD8,
KCNH2, KCNH8, KCNN4, KDM7A-DT, KIAA0040, KMO, LCN6, LDLRAP1, LHPP, LILRA4, LIMD2, LINC00926, LINC00954, LINC00996, LINC02909, LOC100133862, LOC100290036, LOC100510495, LOC284336, LOC286052, LOC613266, LPAR5, LRRK2, LSM10, LYL1,
MAN1C1, MARCHF1, METTL8, MICU3, MYL9, MYO1G, NAPSB, NCR3, NFKBIA, NFKBIE, NIBAN3, NLRC3, NOTCH1, NRIP1, OAS1, OXNAD1, P2RX5, P2RX7, PALM2AKAP2, PCED1B, PHF19, PHYHD1, PIGR, PIK3IP1, PLA2G15,
PLD6, PLEK, PLEKHA1, PNOC, POU2F2, PPP1R16B, PPP1R18, PRAG1, PRKCB, PRKCD, PRR34-AS1, PTPN6, PTPRCAP, PTPRO, PYHIN1, QRSL1, RAB11FIP4, RAB37, RAB40B, RAP1GAP2, RASGRP2, RELB, REM2, RGPD1, RHOBTB2,
RIPOR1, RIPOR2, RNASE6, RP9, RPRML, RPS6KA1, S100A4, S1PR1, S1PR4, SCARNA17, SEMA4B, SERPINB9P1, SERPINF1, SETBP1, SH2D3C, SIGLEC10, SIGLEC12, SLC25A45, SLC25A53, SLC44A2, SLC9A3-OT1, SLC9A9, SLFN12, SMAD7, SNAI3,
SNX10, SOX11, SPIB, SPRY2, SSPN, ST3GAL1, ST6GAL1, STK17A, STRBP, SYT17, TBC1D10C, TES, TET1, TFEB, TGIF2, TIFA, TIPE1, TLE5, TLR10, TLR7, TMCC3, TMEM117, TMEM156, TMSB10, TMT1A,
TNFAIP3, TNFRSF17, TNFSF10, TOP6BL, TPD52, TRAF3IP3, TRDV3, TREML2, TXNIP, TYROBP, UBASH3B, UBE2J1, UGT8, UVRAG, VCL, VIPR1, VPREB3, VSIR, WASIR1, WWC3, ZC3H12D, ZCCHC10, ZCCHC18, ZNF296, ZNF395,
ZNF439, ZNF713, ZNF92

Gene list: LMP-420 497668 human GSE20211 sample 3222
Study: GSE20211
